# Chlorhexidine (diacetate)_CHP-212

Organism: Homo sapiens
Source: Harmonizome dataset Tahoe Therapeutics Tahoe 100M Perturbation Atlas
Set type: drug perturbation
Association: gene-drug perturbation associations by differential expression of gene following drug perturbation
Measurement: gene expression by RNA-seq

Chlorhexidine (diacetate) perturbation in CHP-212 cell line (Tahoe Therapeutics)

Increased expression (100):
- IGF2 (insulin like growth factor 2)
- FAM13A (family with sequence similarity 13 member A)
- TRIO (trio Rho guanine nucleotide exchange factor)
- SPTBN1 (spectrin beta, non-erythrocytic 1)
- HNRNPA1 (heterogeneous nuclear ribonucleoprotein A1)
- NALF1 (NALCN channel auxiliary factor 1)
- GBE1 (1,4-alpha-glucan branching enzyme 1)
- NDRG1 (N-myc downstream regulated 1)
- MEIS2 (Meis homeobox 2)
- UBA6 (ubiquitin like modifier activating enzyme 6)
- HELZ (helicase with zinc finger)
- RPL23 (ribosomal protein L23)
- SLC6A6 (solute carrier family 6 member 6)
- SEPTIN9 (septin 9)
- ASPH (aspartate beta-hydroxylase)
- CDH10 (cadherin 10)
- HSPA8 (heat shock protein family A (Hsp70) member 8)
- REV3L (REV3 like, DNA directed polymerase zeta catalytic subunit)
- SOS1 (SOS Ras/Rac guanine nucleotide exchange factor 1)
- MEF2A (myocyte enhancer factor 2A)
- MACF1 (microtubule actin crosslinking factor 1)
- RPS12 (ribosomal protein S12)
- UBR5 (ubiquitin protein ligase E3 component n-recognin 5)
- SET (SET nuclear proto-oncogene)
- ANGPT1 (angiopoietin 1)
- NCOR2 (nuclear receptor corepressor 2)
- EEF1A1 (eukaryotic translation elongation factor 1 alpha 1)
- LIMCH1 (LIM and calponin homology domains 1)
- HNRNPA2B1 (heterogeneous nuclear ribonucleoprotein A2/B1)
- SLITRK6 (SLIT and NTRK like family member 6)
- RPL37A (ribosomal protein L37a)
- RPL3 (ribosomal protein L3)
- RUNX1 (RUNX family transcription factor 1)
- GSE1 (Gse1 coiled-coil protein)
- AKAP13 (A-kinase anchoring protein 13)
- UNC5C (unc-5 netrin receptor C)
- DST (dystonin)
- COL18A1 (collagen type XVIII alpha 1 chain)
- SMYD3 (SET and MYND domain containing 3)
- PEAK1 (pseudopodium enriched atypical kinase 1)
- SF3B1 (splicing factor 3b subunit 1)
- RPL35A (ribosomal protein L35a)
- PCDH9 (protocadherin 9)
- UNC5B (unc-5 netrin receptor B)
- VEGFA (vascular endothelial growth factor A)
- DPH6 (diphthamine biosynthesis 6)
- TPR (translocated promoter region, nuclear basket protein)
- RPS3 (ribosomal protein S3)
- HSP90AA1 (heat shock protein 90 alpha family class A member 1)
- MYH9 (myosin heavy chain 9)
- UACA (uveal autoantigen with coiled-coil domains and ankyrin repeats)
- DNMBP (dynamin binding protein)
- ZCCHC7 (zinc finger CCHC-type containing 7)
- SMAD3 (SMAD family member 3)
- RBM20 (RNA binding motif protein 20)
- IGF2BP2 (insulin like growth factor 2 mRNA binding protein 2)
- ANKRD11 (ankyrin repeat domain 11)
- ARRDC3 (arrestin domain containing 3)
- GULP1 (GULP PTB domain containing engulfment adaptor 1)
- TNRC6A (trinucleotide repeat containing adaptor 6A)
- STAT1 (signal transducer and activator of transcription 1)
- CADM1 (cell adhesion molecule 1)
- HNRNPD (heterogeneous nuclear ribonucleoprotein D)
- ST6GALNAC3 (ST6 N-acetylgalactosaminide alpha-2,6-sialyltransferase 3)
- DIP2C (DIP2 acetate--CoA ligase C (putative))
- PFKFB4 (6-phosphofructo-2-kinase/fructose-2,6-biphosphatase 4)
- BNIP3L (BCL2 interacting protein 3 like)
- KCTD3 (potassium channel tetramerization domain containing 3)
- HNRNPH1 (heterogeneous nuclear ribonucleoprotein H1)
- LAMC1 (laminin subunit gamma 1)
- ESYT2 (extended synaptotagmin 2)
- GNPDA1 (glucosamine-6-phosphate deaminase 1)
- CTSB (cathepsin B)
- BMPR2 (bone morphogenetic protein receptor type 2)
- SLC16A3 (solute carrier family 16 member 3)
- RPS6KC1 (ribosomal protein S6 kinase C1)
- PTPRM (protein tyrosine phosphatase receptor type M)
- TTC17 (tetratricopeptide repeat domain 17)
- MLLT10 (MLLT10 histone lysine methyltransferase DOT1L cofactor)
- ENO1 (enolase 1)
- FAM162A (family with sequence similarity 162 member A)
- MARCHF6 (membrane associated ring-CH-type finger 6)
- ZMIZ1 (zinc finger MIZ-type containing 1)
- TET2 (tet methylcytosine dioxygenase 2)
- PABPC1 (poly(A) binding protein cytoplasmic 1)
- SMAD6 (SMAD family member 6)
- ATP2B4 (ATPase plasma membrane Ca2+ transporting 4)
- BNIP3 (BCL2 interacting protein 3)
- NUP58 (nucleoporin 58)
- MAP4K4 (mitogen-activated protein kinase kinase kinase kinase 4)
- PTEN (phosphatase and tensin homolog)
- CTBP2 (C-terminal binding protein 2)
- PPFIBP1 (PPFIB scaffold protein 1)
- NBAS (NBAS subunit of NRZ tethering complex)
- CSDE1 (cold shock domain containing E1)
- SCN9A (sodium voltage-gated channel alpha subunit 9)
- SKIL (SKI like proto-oncogene)
- PICALM (phosphatidylinositol binding clathrin assembly protein)
- ASAP1 (ArfGAP with SH3 domain, ankyrin repeat and PH domain 1)
- ASCC3 (activating signal cointegrator 1 complex subunit 3)

Decreased expression (100):
GAPDH VCL PTMA DDX1 LGR5 VIM COL1A1 ACTG1 PTPRD HSP90B1 UBC AHNAK LSAMP RPS24 TLE4 EXT1 ZSWIM6 SIK2 GLCCI1 TCF7L2 H3-3B TPM1 FNDC3A RPLP1 HSPA5
BCAS3 FMN1 NPAS2 RPL38 HMGB2 SYT1 ARID5B RPS27A PDLIM5 NCOA7 POTEF NFE2L2 IER3 HAND2 TPST1 STK38L COL3A1 VMP1 ZNF804A SLC25A36 RPL19 SOD2 DDX17 IRS1 HDLBP
FRMD4A SYNPO2 NRP1 NUCKS1 RBM25 EIF4A1 ASH1L CDK12 TUBB SP100 CANX LMNA CCNI MYO1E RC3H1 AHR LPIN1 KLHL13 ADAMTS9 RTN3 TRIP12 GREM2 PAN3 GPATCH8 DNAH14
ARL6IP1 COL4A5 ACBD3 TMSB10 LOC112694756 ZFC3H1 ZFR RBMS3 ARID4B NCAM2 RPS5 PTGS2 CPED1 DYNC1LI2 GNAS ZC3H13 GOSR2 POLR2A NPEPPS IRF2BP2 RIGI ITGA1 RPL14 NREP ZC3H15
